Gene set: CPC014 HA1E 6H-s1142-10.0
Species: Homo sapiens
Database: Enrichr library LINCS L1000 Chem Pert
Set type: genes differentially expressed after treatment with a drug or compound
Resource: https://clue.io/

Up-regulated or higher (55):
ABAT, ABCA1, ABCC2, ABCD3, ACTB, AFF1, AKAP13, AMPH, AMT, AMZ2, ARHGAP28, ATP6V0A2, B9D1, BARX1, C5, CBLL1, CCKBR, CCNC, CCND1, CD44, CHD5, CLCN7, CORO1A, CYB5R4, DECR1,
DICER1, DNAJC4, DUSP7, E2F4, EID1, ENSA, EPOR, FAM131B, GLI2, GNRHR, HAVCR1, HSPH1, HTR3A, ITCH, KBTBD2, KERA, MAP3K7, MELK, NR4A3, PAGR1, PPP1R7, PRDM2, PRNP, PTMA, RFX1,
RPA2, SMYD3, SOX11, TRIM13, ZNF10

Down-regulated or lower (57):
AASS, ACAA2, ACSBG1, ADAMTS7, ADAR, ADI1, AKT3, ANKRA2, AP2B1, ARHGEF18, ARID5B, ATP5MJ, ATP6V0A1, BTBD7, CACNB1, CARMIL1, CCR1, CD3E, CEP290, COL2A1, COL4A3, COPS7B, COPS8, CPNE6, DAG1,
DDR1, DOCK6, DPT, EPRS1, FPGS, GATA3, GTF2E2, HLA-DRA, IGFBP1, IL13RA1, KDM4A, LDB3, LINC01565, LMO4, LYRM1, MAPKAPK2, MIA2, P2RY14, PPP2R3C, PRL, PSMD9, RAI14, RBCK1, RNH1, ZNHIT6,
ZSCAN12, ZSCAN16, ZSCAN18, ZSCAN2, ZWILCH, ZYX, ZZEF1
